# IGF 1

Organism: Rattus norvegicus
Source: PTMsigDB
Category: sites that change under a treatment, curated by PhosphoSitePlus

Proteins with sites that go up (6):
- Gsk3b (glycogen synthase kinase 3 beta): S9 up; PMID 17200689, 11094086, 20841359, 22228770
- Foxo3 (forkhead box O3): T32 up; PMID 10995739, 20841359
- Gsk3a (glycogen synthase kinase 3 alpha): S21 up; PMID 11035810, 20841359
- Akt1 (AKT serine/threonine kinase 1): S473 up; T308 up; PMID 11731021, 12052823, 15934941, 16020477, 16684854, 11145615 and 8 more
- Rps6kb1 (ribosomal protein S6 kinase B1): S447 up; T444 up; T412 up; PMID 11145615, 12376318, 16684854
- Irs1 (insulin receptor substrate 1): S307 up; PMID 11606564, 11160134
